# CPC014 MCF7 24H-gr-105-10.0

Organism: Homo sapiens
Source: Enrichr library LINCS L1000 Chem Pert
Set type: genes differentially expressed after treatment with a drug or compound
Resource: https://clue.io/

Up-regulated or higher (56):
ABCC5, ADCY2, ADH5, AIF1, AKT1, ANAPC5, API5, APIP, APRT, ARL3, ASIC2, ATP6V1C1, B4GALT1, BIRC5, BOP1, CALY, CCDC85B, CDKN1C, CDKN2D, CHN2, CRYGA, CRYGB, CRYGC, DYRK1B, EPCAM,
ERG28, FBXO9, GABBR2, GABRP, GOLGA1, IDUA, INTS3, IQGAP1, ITGAE, KCNK1, LAG3, LAMB4, LRP5L, MVB12B, MYCBP, PCGF2, PPIL2, PRY, RFC5, RNH1, RREB1, SMC1A, TGFB3, TM9SF1, TMCO1,
TMT1A, TP53BP1, TRIM13, ZWINT, ZXDB, ZXDC

Down-regulated or lower (63):
AFF1 AGRN ARHGAP15 ATP2A2 BDH2 BEND5 CCHCR1 CDC14A CDC40 CEACAM1 CIB2 CMPK1 COL4A3 CPA2 CPNE3 CRYM DFFA DIMT1 DNAJA2 DPY19L2P2 FLNA FLT1 GABBR1 GAPDH GNAT1
GPLD1 GYG2 HDAC2 HEY1 IKBKB INF2 ITCH ITGA2B KEAP1 LEF1 LINC00588 MOG NET1 NFIB NOP14-AS1 NOSIP NPAS2 NRIP3 NVL P2RY14 P2RY2 PATZ1 PLXND1 PPP1R12B PRELP
RAB5C RBCK1 RETREG2 RHOV SHTN1 SKIC2 SLC35F2 TIMM9 TIPARP TMEM109 TOPBP1 WASHC3 WIPF2
